Organism: Homo sapiens
Source: Enrichr library LINCS L1000 Chem Pert
Set type: genes differentially expressed after treatment with a drug or compound
Resource: https://clue.io/

Up-regulated or higher (154):
ENPP2, UQCR11, GSTA4, EGFL6, PLAT, CD44, COX7C, GAA, ECM1, AXL, HBE1, IFITM3, VIM, CPS1, NPDC1, ALDOC, SKP1, TIMP3, RGS5, SERPING1, MFAP5, ABCA8, UQCRQ, LDHB, RHOV,
MXRA7, SCD5, H1-2, ACOT13, FOXF1, HIP1, MT1H, ACSM5, TMEM14A, F3, ANXA1, ANXA11, MGST3, MT1F, FAM149A, PCOLCE2, PLS3, ALDH5A1, SULT1A1, ALDH1A3, POLR2L, SPARC, LAGE3, CD81, BCHE,
TSPAN1, MT1HL1, MCF2L, TSPAN7, HSD11B1, CTSB, SLC39A8, CXADR, CALD1, SLC67A1, PAN2, CRTAP, CSRP2, STC1, RIDA, TTC3, COL1A2, MT2A, LOC100272216, MAGEA6, HLA-C, ZCCHC24, CLEC2B, SSR4, TFPI,
HLA-F, COL3A1, HLA-B, MT1G, SLC27A2, PSMB8, IL6ST, GPX3, PSMB9, HNRNPL, LYN, EIF5A, RNF130, GPX1, PRAME, ECHDC2, LZTS3, TMBIM6, GDI1, TFPI2, MSN, MSX1, TRBC1, FOLR1, MAGEA12,
TUSC3, DKK3, CFD, RARRES2, IFRD2, CDH3, AGPAT1, MGLL, PCK1, PSPH, THBS2, C1S, SCNN1A, AMFR, IFITM1, GSTP1, TPP1, IGFBP3, IGFBP2, MT1X, METRN, PILRB, FHL1, ADH1B, OLR1,
PRKACB, PDP1, MAGEA3, KCNMA1, ZDHHC11, EMP1, PTGS1, ADD3, LGMN, CCN1, MT1E, CILP, RBP1, GABARAPL1, GM2A, IGFBP7, NMU, MAOA, PBLD, FMO2, GPNMB, ID4, SVEP1, FOS, NDUFB2,
TSPAN12, GUK1, CTTN, CFI

Down-regulated or lower (94):
ADGRG2, ADNP, ADO, ATP1B1, AURKA, BAMBI, BTG1, CALML5, CCNA2, CCNB2, CD24, CDC20, CDC42EP3, CDKN1B, CEBPB, CENPA, CLTC, CREBBP, CSTF1, CYP1B1, DDX3X, DKK1, DLK1, DNAJB1, EAPP,
FABP7, G3BP2, GATA3, GLOD4, GREB1, GRWD1, H2AX, HMGB2, HMGCS1, HSPA1A, HSPA8, HSPH1, KIF2C, KLHL21, KRT14, KRT23, LBR, LTF, MAFF, MARCKS, MB, MELK, MYBL1, MYBPC1, NEDD9,
NET1, NGDN, NOL11, NPY1R, NRIP1, PCM1, PCNA, PHF20, PKP1, PRP4K, PUM1, QKI, RAD21, RAE1, RBM15, RNPS1, RRM2, SFN, SLC38A2, SOX4, SOX9, TAB2, TACSTD2, TBL1XR1, TES,
TFAP2C, TFF1, TIMM9, TLE1, TM4SF1, TMPO, TMX4, TOB1, TOP2A, TSPYL5, TXLNA, UBE2C, UBE2I, USP1, USP22, USP7, XBP1, ZFP36L2, ZNF217

Gene list: LJP006 MCF7 24H-BMS-387032-10
